# GSE161771 2 V 1 SECRETIN MOUSE

Organism: Mus musculus
Source: Enrichr library RummaGEO DrugPerturbations 2025
Set type: genes differentially expressed after treatment with a drug or compound
Resource: https://rummageo.com/

Up-regulated or higher (30):
Abr, Ace, Atf7ip, Ccnd2, Dnaja1, Dynll1, F12, Fcer1a, Gimap4, Gtf2i, Heg1, Hsph1, IFI27L2, Irf7, Isg15, Kcnj1, Kmt5a, Lck, Ly6d, Man1a, Mdn1, Mef2c, Ms4a2, Nbeal2, Plac8,
Pou2f2, Rnf213, Sms, Stat1, Zhx2

Down-regulated or lower (41):
- Map2k7 (mitogen-activated protein kinase kinase 7)
- F7 (coagulation factor VII)
- Nos2 (nitric oxide synthase 2, inducible)
- Maf1 (MAF1 homolog, negative regulator of RNA polymerase III)
- Cpd (carboxypeptidase D)
- Serinc3 (serine incorporator 3)
- Lgmn (legumain)
- Dgat2 (diacylglycerol O-acyltransferase 2)
- Crispld2 (cysteine-rich secretory protein LCCL domain containing 2)
- Dab2 (disabled 2, mitogen-responsive phosphoprotein)
- Asprv1 (aspartic peptidase, retroviral-like 1)
- Prnp (prion protein)
- Alox5ap (arachidonate 5-lipoxygenase activating protein)
- Klf13 (Kruppel-like transcription factor 13)
- Cd33 (CD33 molecule)
- Hnrnpdl (heterogeneous nuclear ribonucleoprotein D-like)
- Bcl2l15 (BCLl2-like 15)
- Mrnip (MRN complex interacting protein)
- Ufm1 (ubiquitin-fold modifier 1)
- C1qa (complement component 1, q subcomponent, alpha polypeptide)
- Klf9 (Kruppel-like transcription factor 9)
- Fth1 (ferritin heavy polypeptide 1)
- Pnpla2 (patatin-like phospholipase domain containing 2)
- Id2 (inhibitor of DNA binding 2)
- Lcn2 (lipocalin 2)
- Id1 (inhibitor of DNA binding 1, HLH protein)
- Fpr2 (formyl peptide receptor 2)
- Cd24a (CD24a antigen)
- Cd38 (CD38 antigen)
- Ctsl (cathepsin L)
- C1qc (complement component 1, q subcomponent, C chain)
- Map1lc3b (microtubule-associated protein 1 light chain 3 beta)
- Pou6f1 (POU domain, class 6, transcription factor 1)
- Glul (glutamate-ammonia ligase)
- Il33 (interleukin 33)
- Slc38a12 (solute carrier family 38 member 12)
- Mindy3 (MINDY lysine 48 deubiquitinase 3)
- Apoe (apolipoprotein E)
- Pon2 (paraoxonase 2)
- Slco2b1 (solute carrier organic anion transporter family, member 2b1)
- Enah (ENAH actin regulator)

Study: GSE161771
